Gene list: AMER1 OE human GSE34715 sample 352
Species: Homo sapiens
Database: Enrichr library Gene Perturbations from GEO
Study: GSE34715
Set type: genes differentially expressed after knockdown, knockout, mutation or overexpression of the named gene
Resource: http://www.ncbi.nlm.nih.gov/geo/

Up-regulated or higher (329):
ACTG1, ACTMAP, ACTN4, ADAMTS1, ADO, ADRM1, AEN, AHSA1, AMZ2, ASF1B, ATF3, ATF4, ATP5MC3, ATP6V0B, BAG3, BAMBI, BASP1, BLOC1S2, BMP2, BRD2, BRD3, BRI3BP, BRIX1, BTG1, BTG2,
BTG3, BZW1, CA2, CAMLG, CBX1, CCDC137, CCNE2, CCT3, CCT6A, CDC6, CDCA4, CDIPT, CDK1, CDKN1A, CDKN1B, CEBPA, CEBPB, CHD8, CHSY1, CHTF8, CMBL, COQ8A, CPSF4, CPSF7, DCAF6,
DCTPP1, DDIT4, DDX21, DDX3X, DEGS1, DEK, DHX33, DNAJA1, DNAJB1, DNMT1, DNTTIP2, DTL, DUSP1, DUSP11, DUSP14, DUSP5, DYNLT1, E2F7, EEF1A1, EEF1A1P9, EFNB2, EID2, EIF1, EIF3A, EIF3D,
EIF4A2, EIF4A3, EIF4H, EXO1, F8A1, FADS1, FAM219A, FBXO22, FDXR, FEN1, FMR1, FOXC1, FOXD1, FRAT2, GADD45A, GCLM, GLA, GMNN, GOLPH3, GORASP2, GTF2B, GTF2IRD1, GTPBP4, H1-10, H3-3B,
HEY1, HIF1A, HLTF, HMG20A, HMGB2, HMGCS1, HNRNPA0, HNRNPAB, HNRNPF, HNRNPH1, HNRNPR, HOXA5, HOXA9, HSP90AA1, HSP90AB1, HSPA1A, HSPA1B, HSPA4L, HSPA8, HSPE1, HSPH1, ID2, ID4, IDI1, IER2,
IER5, IFRD1, IMP3, INPP1, INSIG1, IPO7, IRF2BPL, IRS4, IRX3, JUN, JUND, KAT7, KCTD12, KIF5B, KIFBP, KLHL15, KPNA2, KPNB1, LBR, LRATD2, LRRC47, MAGEF1, MAP2K1, MAP3K21, MCM2,
MCM3, MELK, METTL23, MFAP1, MID1IP1, MINPP1, MLLT11, MRFAP1, MRPL18, MRPL39, MRPL49, MRPS30, MSH6, MT-ATP6, MT-CO1, MT-CO2, MT-ND2, MT-ND3, MT-ND4, MTIF2, NACA4P, NAE1, NCOA4, NDEL1, NDRG1,
NEFL, NME1, NOP58, NOPCHAP1, NORAD, NRARP, NUDT19, OPHN1, OTUD1, PANK1, PARP1, PCBP1, PCLAF, PCNA, PHF13, PHLDA3, PIM3, PITPNB, PLS3, PMAIP1, PNP, POM121C, POP7, PPIF, PPP1R15B,
PPP1R8, PPP2CB, PRC1, PRKAB1, PRNP, PRPF19, PSMA4, PSMD12, PSMG2, PTP4A1, PUM1, RAB1A, RAB9A, RACGAP1, RAD51C, RAN, RANGAP1, RAP2B, RBBP7, RBBP8, RBM23, RBM42, RBMS1, RCC2, RFC4,
RGPD5, RGPD8, RHOB, RHPN2, RIOX1, RNF4, RNPS1, RPA2, RPL27, RPL37A, RPL39, RPRM, RPS13, RPS23, RPS24, RPS27A, RPS27L, RPS29, RPS3, RPS4X, RRM2, RTL6, RTN4, RTRAF, SAC3D1,
SAT1, SCML2, SDC1, SELENOS, SEPHS2, SESN1, SESN2, SF3B4, SINHCAF, SLBP, SLC35G2, SLC38A2, SLFN11, SLIT2, SMG8, SMNDC1, SOX4, SPEN, SRP19, SRP68, SRP9, SRXN1, SYAP1, SYNGR2, TACC3,
TAF7, TBK1, TCEAL8, TCEAL9, TENT4A, TFRC, TIGAR, TIMM21, TIPIN, TLNRD1, TM2D3, TMEM185B, TMEM250, TMEM69, TMEM97, TNFRSF10B, TOB1, TRIAP1, TRIB1, TRIM28, TRIP6, TTLL12, TUBA1B, TUBB4B, TUBB6,
TUSC1, TXLNG, TXNRD1, TYMS, UBA2, UBB, UBC, UBE2T, UBQLN2, UHRF1, UNC50, UNG, USP1, USP9X, VCP, WAC, WDR45B, WDR82, WEE1, XIST, XPC, YTHDF1, YTHDF2, ZFAND5, ZIC2,
ZNF503, ZNF703, ZNF711, ZWINT

Down-regulated or lower (271):
ABHD17A ACLY AGPAT1 AKR1B1 ALDOA ANP32B AP2S1 APRT ARPC1A ATP5F1B ATP5MC1 ATP5MC2 ATP5ME ATP5MF ATP5MG ATP5MJ ATP5MK ATP5PD ATP5PO ATP6V1F B2M BAG6 BANF1 BEX3 BOLA2B
BOLA3 BSG BTF3 C1QBP CAPNS1 CCT4 CCT7 CDC20 CFL1 CHCHD2 COPS6 COX4I1 COX5B COX6A1 COX6B1 COX7A2 COX7B COX8A COXFA4 CS CTDNEP1 CUTA DAD1 DANCR DBI
DCTN3 DCXR DDB1 DGCR6 DHFR DYNLL1 ECHS1 ECI2 EEF1G EEF2 EIF3CL EIF3E EIF3G EIF3I EIF3K ELOB ENO1 FAU FBL FTH1P5 FTL GCSHP5 GNG5 GNPAT GPI
GPX1 GPX4 GSTO1 H3P6 HMGN3 HSD17B10 HUWE1 IRAK1 ITGAE JTB KARS1 LAMTOR4 LDHA LDHB LGALS3BP LSM3 LTAP1 MDH1 MIF MIR1244-3 MLF2 MRPL3 MRPL40 MRPS15 MRPS24
MTHFD1 MXRA7 MYL6 MZT2A NAA10 NAA38 NACA NAXE NDUFA1 NDUFA11 NDUFA12 NDUFA13 NDUFA3 NDUFAB1 NDUFB10 NDUFB11 NDUFB2 NDUFB3 NDUFB9 NDUFS5 NDUFS6 NEDD8 NGRN NHP2 NME1-NME2
NOP10 NPM1 NPM3 NT5C3B OAZ1 ODC1 OST4 PABPC4 PARK7 PCBP2 PEBP1 PEG10 PFDN5 PFN1 PGRMC1 PHB1 PHB2 PKM POLR2I POLR2J POLR2L PPA1 PPIB PRDX1 PRDX2
PRDX4 PRDX6 PRELID1 PRMT1 PRPF8 PSMA6 PSMB3 PSMD8 PSME1 PTRHD1 QARS RAB13 RACK1 RANBP1 RBX1 RHOA RNPEP ROMO1 RPA3 RPL10A RPL11 RPL12 RPL13 RPL13A RPL13AP6
RPL14 RPL15 RPL17 RPL18 RPL18AP3 RPL19 RPL21 RPL22 RPL23 RPL23A RPL24 RPL26 RPL27A RPL28 RPL29 RPL31 RPL32 RPL34 RPL35 RPL36 RPL4 RPL41 RPL7A RPL8 RPL9
RPLP0P6 RPLP1 RPLP2 RPS11 RPS12 RPS15 RPS15A RPS17 RPS19 RPS2 RPS20 RPS21 RPS25 RPS5 RPS6 RPS7 RPS9 RPSA SKP1 SLC25A6 SLIRP SNHG16 SNHG19 SNHG29 SNRNP25
SNRPC SNRPD2 SNRPD3 SNRPF SPCS1 SRI SRM SSBP1 SSR4 STRA13 SUB1 SUMO2 TAGLN2 TALDO1 TBCA TKT TMA7 TMEM147 TMEM183BP TMEM230 TMSB10 TOMM20 TOMM5 TOMM6 TOMM7
TPI1 TRAPPC5 TRMT112 TRMT5 TXNDC12 TXNL4A UBA52 UBE2S UQCR10 UQCR11 UQCRC1 UQCRH UQCRQ UXT VBP1 VDAC2 VIM WDR83OS YBX1 YWHAQ ZCRB1
